Organism: Homo sapiens
Source: CM4AI KOLF21J CRISPRi Gene Perturbation Atlas, Harmonizome

Up-regulated genes (223):
ACOT12, ACSBG2, ADIG, AGT, ANKRD45, ANXA1, AP4E1, APOH, ARSI, BCL2L13, BPIFC, BPNT2, BSND, BTN3A2, C10orf105, C17orf113, CA7, CARNS1, CCDC177, CCR8, CD164L2, CD226, CEACAM20, CEACAM21, CHMP4C,
CIITA, CIMAP3, CIMIP4, CLRN1, CLXN, CMPK2, CNST, COL20A1, COMMD4, CPA2, CRH, CRYBA1, CTSS, CTXND1, CXCL1, CXCL16, CYP26B1, CYP2A13, CYP2U1, CYP3A4, CYP4F12, DDT, DIRAS3, DMRT1, DMRTC2,
DNAAF8, DNAJB13, DOCK2, DOK2, DOK4, DRGX, EDN1, ELF3, ELL2, EMG1, EML4, ENDOU, ENPP6, ENTPD4, ENTPD8, EPCIP, F2, FAM167A, FAM181B, FAM81B, FAM86B2, FAM9B, FATE1, FGF4, FOXD1,
FZD1, GABRD, GATA1, GBP4, GCC2, GCNA, GCOM1, GCSAM, GH1, GJB1, GPR35, GSG1, GUCY2D, H2AC1, H4C1, HLA-DQB2, HORMAD1, HSPA6, IL17B, IL25, ILRUN, INAFM2, IRX1, ITGA11, KCNJ15,
KCNK4, KCNV1, KIF4B, KLF1, KLHDC1, KLHL34, KLHL6, LAMB4, LAPTM4B, LAX1, LMAN1L, LOC124904542, LOC124906010, LRRC25, LRRC73, LTK, LY6G6D, LY86, LYL1, MAP3K19, MC1R, MED16, MEIKIN, MICAL3, MIS18BP1,
MORN5, MPIG6B, MRAP, MRPL15, MRPL49, MSLN, MYL3, MYOCOS, NAA11, NDRG1, NIM1K, NOP10, NOTCH2NLR, NPIPA8, NPTN, NR1H4, NTRK2, NUTM2D, OIT3, OSR2, P2RX2, P2RX3, PBLD, PCDHB9, PCDHGB2,
PDE6C, PDXK, PLAT, PLIN1, POC1B-DUSP6, POPDC2, PSG4, PTGER4, PTGS1, PTPRQ, RAB6D, RET, RNASE9, RNF148, RRAD, S100G, SEC14L2, SERPINA5, SERPINB2, SH3BGRL, SKOR1, SLC22A10, SLC22A14, SLC24A2, SLC25A41,
SLC26A1, SLC30A4, SLC6A1, SPDYE6, SPIC, SPOCK2, SRL, SRMS, SRRM1, STPG3, SULT6B1, TAT, TBC1D28, TBX18, TCHP, TDO2, TEFM, TENT5C, TEX13C, TEX35, TIGD3, TM2D2, TM4SF19, TMBIM1, TMEM138,
TMEM164, TMEM212, TMPRSS7, TNFAIP8L2-SCNM1, TRIM26, TRIM29, TRIM55, TRMT9B, TRPC5OS, TTC36, UBQLNL, USP17L2, VAX2, VPREB3, VSX1, VWA7, ZBTB11, ZGLP1, ZKSCAN7, ZNF3, ZNF703, ZNF726, ZNF804B

Silenced gene: NIT1
